CHCHD4
Homo sapiens, CM4AI KOLF21J CRISPRi Gene Perturbation Atlas, Harmonizome

Up-regulated genes (276):
ABI3BP, ADAM11, AGGF1, AHNAK2, AIPL1, ANKS4B, ANTXRL, AOC2, AP1S2, ARC, ARHGAP29, ASCL2, ATM, ATOH1, ATOH8, ATP2B3, ATP6V0D2, B4GALT4, BATF2, BTNL9, C11orf52, C16orf86, C1GALT1C1L, C1orf162, C1QC,
C22orf42, C3orf22, C3orf80, C8orf90, C9orf153, CAMK2B, CBFA2T3, CBLN2, CCDC150, CCDC63, CCDC86, CCL2, CCNA1, CCNB3, CCR6, CD274, CD34, CD36, CDH10, CDO1, CEP192, CFAP45, CFAP90, CFI, CHRNB2,
CHRNG, CHST2, CIAPIN1, CIDEB, CIT, CLNK, CLSTN1, CMTM1, CNTNAP4, COX6A2, CRACR2B, CRHBP, CRHR1, CRTC3, CYB5B, CYP2C8, DAXX, DHFR2, DIMT1, DLL3, DNAAF19, DPEP2NB, EBF4, EFL1, ERICH6,
ERN2, FBXO16, FBXO48, FGF16, FLACC1, FLRT1, FOLR1, FOSL1, FOXO1, FSHR, FZD1, G6PC2, GABRD, GALNTL6, GALR3, GAPDHS, GARIN1A, GCM2, GCN1, GDF6, GDNF, GFI1B, GJA4, GLB1L, GLIPR1,
GMNC, GPR162, GPR20, GPR34, GRID2, H3-5, HCRTR2, HES2, HHEX, HIGD1B, HYAL3, HYOU1, IL16, INSL6, IQCF1, IQCN, IQGAP2, JPH2, KCNB1, KCNJ15, KCNJ3, KCNJ8, KCNQ3, KCNT2, KLK15,
LCP2, LDLRAD2, LGALS12, LHX1, LIAT1, LOC122526780, LOC124906010, LPAR2, LRRTM1, LTC4S, LY6H, MAFF, MAP6D1, MAPK11, MC1R, MCF2, MESP1, MN1, MOS, MOSPD2, MPLKIP, MT1M, MYH15, MYH8, MYO16,
NALCN, NES, NGLY1, NPFF, NPPA, NPR1, NRG2, NRXN3, NWD2, OPTC, OR14A16, OR1F1, OR56A3, OTUD7B, OVOL2, OVOL3, PADI1, PADI2, PADI3, PADI6, PALM2AKAP2, PARP10, PCDH9, PDE4B, PDZD9,
PEX11G, PFKP, PITPNM1, PITX2, PITX3, PIWIL3, PJVK, PLA2G10, PLCB4, PLEKHG5, PLK3, PLXNA2, PRR35, PRR4, PRR5, PRRX1, PSMC1, PSORS1C1, PSPN, PTGER2, PTPRJ, RAC2, RARRES1, RASL11A, RASSF10,
REX1BD, RGN, RNF212B, RNF224, RNF227, RSPH10B2, RUFY4, SAMTOR, SCD5, SCIN, SCN3B, SCNN1B, SEMA3B, SERPINI2, SFN, SFXN3, SIAH3, SKP2, SLA2, SLC22A6, SLC25A31, SLC26A3, SLC30A1, SLC45A1, SLC4A10,
SLC6A3, SP3, SPAG4, SPATA46, SPDEF, SPESP1, SPINK2, SPINK5, SRBD1, SRGAP1, SVOP, SYBU, SYCE3, TBC1D3L, TEKTIP1, TFPT, TMEM225B, TMEM255A, TMEM276-ZFTRAF1, TMEM52B, TMEM86B, TMOD1, TNFRSF13B, TNFSF13, TNN,
TOMM20L, TOPAZ1, TREH, TRIQK, TRPV5, TTC16, TTC29, TTLL5, UBE2QL1, UMODL1, UPB1, UPK3BL2, UQCR11, VSTM4, WDTC1, XRN1, ZAN, ZBED6, ZFP36, ZNF276, ZNF440, ZNF585B, ZNF624, ZNF648, ZNF766,
ZNF98
